Organism: Homo sapiens
Source: Enrichr library LINCS L1000 Chem Pert Consensus Sigs
Set type: genes differentially expressed after treatment with a drug or compound
Resource: https://maayanlab.cloud/sigcom-lincs/#/Download

Up-regulated or higher (247):
A2M AEBP1 AKAP12 AKR1D1 ALDH5A1 ANXA6 AOC1 AP1S2 APOD ARHGAP15 ASCL1 ASS1 ATP2B4 ATP8B1 BAHCC1 BCHE C3 C4BPA CALCA CAMK2N1 CAPN3 CAPRIN2 CCDC86 CCN3 CCNB2
CD164 CD81 CD96 CDC45 CDH1 CDO1 CEACAM1 CFHR4 CLPX COL18A1 COPS7A CRABP1 CX3CR1 CYBA CYP1A2 CYP2A6 CYP2C8 CYP2C9 CYP3A4 CYP4F2 DENND1B DHFR DNASE1L3 EDNRB EEF1A2
EEF1D ESR1 FABP1 FABP7 FAR2 FBXW12 FGA FGB FGFR1 FOXG1 FZD10 GABRP GAL GALNT2 GAS2 GGCT GJB1 GK GLDC GNAQ GOLGA8A GOLGA8H GPM6B GPR171 GPR18
GPRC5B GSPT2 GUCY1A1 HCLS1 HELLS HEY1 HMG20B HMGCS1 HOXB7 HOXC10 HPD HSD11B1 IFI44 IFI44L IFIT1 IFITM1 IGF1 IGFBP1 IGFBP2 IGFBP4 IKBKE IL13RA2 INPP4B IQGAP2 ISG15
ITIH2 ITM2C KCNN2 KIF14 KMO LAP3 LBP LCP2 LGALS3BP LONP2 LTF LY6E LYN MAGEA12 MAGEA3 MAGEA6 MAMLD1 MAOB MAP2K6 MAPKAPK2 METRN MGAT4A MGP MIA MRPL19
MT1E MT1F MT1H MT1X MTR MX1 MYBL1 NCALD NDP NEFH NES NETO2 NFASC NFATC3 NIT2 NOP56 NPIPB3 NR5A2 NREP NRIP1 NTRK2 OLFM1 OPHN1 OPN3 ORM1
OXA1L PAH PCSK1 PDE9A PEG3 PFKL PGGHG PIP PLA1A PLEKHB1 PLP1 PMP2 PON1 PON2 PON3 PRAME PROM1 PRR11 PTHLH PTN PTPRN2 PUF60 PXMP2 QDPR QPRT
RBM34 RET RETREG1 REV3L RFTN1 RFWD3 RHOB RNF128 RPL10 RRS1 RSAD2 RUFY3 S100A7 S100B SAA4 SACS SCD5 SCGB1A1 SCGB1D2 SCGB2A1 SCGB2A2 SCNN1A SDHAF3 SEMA6A SERPINA1
SERPINA3 SERPINA5 SERPINA7 SERPINF1 SFTPB SKAP1 SLC26A2 SLC27A2 SLC2A10 SNRPE SORD SOX10 SPARCL1 SPON1 SPP2 SPRY4 ST3GAL6 STK10 TAOK3 TARBP1 TBX2 TCF7 TDO2 TENM1 TFF3
TGFBR3 TMEM176A TMEM176B TMEM45A TMEM63A TOMM20 TOP2A TRAF3IP2 TRIM9 TSNAX TXNDC9 UBE2G2 VPS28 VSNL1 WFDC1 ZBTB20 ZIC1 ZNF107 ZNF160 ZNF331 ZNF551 ZNF586

Down-regulated or lower (246):
ABHD4, ACKR1, ACTC1, AGR2, AHR, AKR1C1, AKR1C2, AKR1C3, ALDH1A1, ALDH3A1, ALOX5, AMDHD2, AMOTL2, ANXA3, APLP2, ARF4, ARG2, ASNS, ATP6V1D, ATP9A, BAD, BASP1, BLVRB, BST1, CA2,
CAPG, CAV2, CAVIN2, CCNB1, CCNG2, CD36, CD40, CD79B, CDH13, CDKN1A, CDR2L, CES1, CFD, CHMP4A, CHMP5, CHST15, CKAP4, CLC, CLGN, CLTA, CNN1, COL5A1, COL8A1, COLEC12, CRCT1,
CREB3, CRIM1, CRTAP, CSTA, CTSB, CTSZ, CYB5R1, CYBRD1, DAP, DCAF10, DCTN3, DDIT4, DES, DIPK1A, DNAJC6, DNM1L, DPYD, DPYSL3, DRAM1, DYNC1I2, DYNLL1, EAF2, EAPP, EFEMP1, EGF,
EHD4, EIF2S3, ELK3, EMC3, EPHA2, FABP4, FAM53C, FBLN2, FGFR3, FHL1, FLG, FLNB, FN1, FNBP1L, FOXO1, FTL, FUCA1, FZD6, G6PD, GADD45A, GATA2, GJA1, GLB1, GNAI1, GNAS,
GNG11, GNS, GPNMB, GSTM3, GSTP1, GULP1, HAT1, HEG1, HEXB, HK2, HMOX1, ID1, IFI30, IFRD2, IFT20, IL18, IL6ST, IMPA2, ITGA6, ITGAV, ITGB1BP1, JCAD, JMJD6, KCTD12, KLF4,
KRT13, LCN2, LDOC1, LEPR, MAFB, MALL, MANF, MAOA, MAP1LC3B, MAP7, MARCKS, MCUB, MEIS1, MELK, MFAP5, MLF1, MN1, MOK, MYOF, NBEA, NEU1, NPC1, NPRL2, NUPR1, NXN,
ODC1, OSER1, PALLD, PDCD10, PFKM, PFKP, PHF1, PIEZO1, PJA1, PLA2G4A, PLAAT3, PLAU, PLBD1, PLD3, PLK2, PLSCR3, PMP22, POU2AF1, PPL, PPOX, PPP1R13L, PPP1R15A, PPP1R3C, PRKAR2B, PSCA,
PSEN1, PTGER3, PTGES, PTGIS, QPCT, RAMP1, REG1A, REG3A, REXO2, RHOD, RIN2, RIT1, RNASE1, RNASE3, RPS5, RPS6KA2, RRAS, RRP12, RTN3, S100A10, S100A8, S100A9, S100P, SCPEP1, SDC4,
SERPINB2, SERPINE2, SGMS1, SLC48A1, SLC7A1, SLC7A11, SLC9D1, SLIT2, SORT1, SPINT2, SPOCK1, SPP1, SRC, SRGN, SSBP2, STOML2, STT3A, SULT1C2, SUSD5, TAL1, TBC1D9, TEAD3, TESK1, TGM1, TGM2,
TIMP3, TM4SF1, TMBIM1, TMEM243, TMEM43, TNFAIP8, TNFSF9, TRIM16, TSC22D3, TSPAN4, TUFT1, UNC13B, UPP1, VAT1, VCAN, VEGFC, VWF, WASHC4, WNT5A, YME1L1, YPEL5

Gene set: Midodrine
